Organism: Mus musculus
Source: Enrichr library RNAseq Automatic GEO Signatures Mouse
Set type: genes differentially expressed between conditions of a GEO RNA-seq study

Up-regulated or higher (250):
4921524J17Rik, Abt1, Acp3, Actb, Adam15, Adgrf5, Adgrl4, Amotl1, Ankfy1, Ankrd37, Anp32b, Apbb2, Aph1a, App, Arf2, Arpc1b, Arrb1, Atg10, Atg14, Atp1b3, Atp6-ps, AW554918, B2m, Bcas2, Bmpr2,
Bnip3l, Btbd9, C1d, Cacna1a, Cacna1d, Calm1, Ccng2, Cd200, Cd47, Cd93, Cdk5, Cebpd, Celsr2, Chrm3, Cldn5, Clec14a, Cmip, Cnbp, Col12a1, Cox20, Cox6c, Cox7c-ps1, Cp, Crim1, Scp2,
Ctla2a, Ctnnbip1, Denr, Diaph1, Dnajc8, Dstn, Dynll1, Ecscr, Edn1, Eef2, Egfl7, Eif3j2, Eif4g3, Emc6, Enam, Eng, Eny2, Esam, Ets1, F11r, Faf1, Fam32a, Fkbp1a, Foxp1, G3bp1,
Garre1, Gbp7, Gdap2, Gldc, Gm17084, Gm4332, Gm8956, Grip1, H2-D1, H3f3a, Haghl, Hdgf, Hip1, Hsp90ab1, Hspa5, Id1, Igfbp4, Igfbp7, Ino80b, Irx3, Isyna1, Itm2b, Bri3, Itpripl2, Kcnh7,
Klf6, Klhl29, Lars2, Lix1l, Lman1, Lrrtm3, Ly6a, Ly6c1, Ly6e, Magoh, Max, Mbd2, Med15, Mgp, Mims2, Mindy2, Mpc2, Mrpl27, Mrps18c, Msx1, Mt2, Mtss1, Myl12a, Myo10, Ndufa1,
Ndufa6, Nfib, Nfkbia, Nsa2, Nxn, Id3, Ostf1, Pakap, Parp10, Pcnp, Pdia3, Phospho2, Piga, Pim1, Pir, Plekhf2, Plekho1, Plp2rt, Pnp, Podxl, Polr2l, Pomp, Pon2, Ppfia2, Ppia,
Ppib, Ppil1, Ppil2, Ppp1r15a, Ppp1r1a, Ppp1r2, Prkch, Procr, Ptma, Ptp4a2, Ptprb, Purb, Rab13, Ramp2, Rap2c, Rbm3, Rcl1, Rnf213, Romo1, Rpl10, Rpl11, Rpl12, Rpl13a, Rpl18a, Rpl21,
Rpl23, Rpl27a, Rpl31, Rpl36a, Rpl37, Rpl37a, Rpl38, Rpl5, Rpl6, Rpl7, Rplp1rt, Rplp2, Rps14, Rps15a, Rps16, Rps20, Rps21, Rps23, Rps24, Rps25, Rps27a, Rps29, Rps3, Rps4x, Rps7,
Rps9, Rpsa, Rsad2, Rsbn1, Rtl8b, Rtn3, Sdcbp, Sdhc, Sec61g, Sec62, Sem1, Serinc3, Sh3bgrl3, Slc25a4, Slc2a1, Slco2b1, Smim30, Snrpd1, Snrpd3, Sod1, Sox4, Sparc, Sparcl1, St6gal1, Stat3,
Tapbp, Tbc1d30, Tes, Tgfbr2, Tgm2, Tm9sf3, Tmem160, Tmem245, Tmem252, Tmem60, Tmsb4x, Tpt1, Trib1, Tuba1a, Txn1, Usp42, Vcam1, Vim, Vwa1, Wdr70, Ywhab, Zc3h14, Zcchc17, Zfyve26, Zmiz2

Down-regulated or lower (250):
6030458C11Rik, AC132444.6, Acsl5, Adnp, Ahdc1, Aifm1, Aldoc, Amd-ps3, Amy1, Ap1s3, Apc, Arl14ep, Atp2b1, Atrx, B3galnt2, Baz2b, BC023829, Bcl2l15, Birc2, Brca2, Brinp2, Casp7, Ccdc138, Ccdc24, Ccnl2,
Ccser2, Cd46, Cdc73, Cdk9, Cdr2, Cep112, Cep295, Cep89, Cfl2, Chaf1b, Chd7, Cipc, Clasrp, Clk1, Clpb, Cntln, Cog1, Cyb561d1, Cyld, D3Ertd751e, Ddb2, Ddx3y, Dis3, Dlx6, Dnajb11,
Dvl2, E4f1, Rho, Echs1, Eef1akmt3, Enc1, Eno1b, Entrep1, Ercc6l2, Fam161a, Fam76b, Fancm, Fbxl20, Fbxo11, Flrt1, Fyco1, Gabrr2, Gas7, Gfm2, Glb1l2, Glb1l3, Glcci1, Gle1, Gm10222, GM10718,
Gm11800, Gm12346, Gm14741, Gm17132, GM17535, Gm31663, Gm42669, Gm43540, Gm9964, Gna13, Gngt1, Gnpda2, Golgb1, Gprasp2, Gria2, Grin2b, Grm7, Hars2, Hnrnpdl, Hnrnph3, Hnrnpr, Hsp90aa1, Ift38, Immt, Incenp,
Ipo8, Iqcg, Itch, Itgb1bp2, Kalrn, Krabd3, Lclat1, Nrl, Letm2, Lrig1, Lrrc1, Lrrc71, Lrrfip2, Luc7l3, Macir, Madd, Map2, Map3k20, Map7d2, Mastl, Mcm8, Mcmdc2, Mettl25, Mfn1, Mphosph8,
Mpp7, Mrpl19, mt-Nd3, Mycl, Myef2, Mynn, Myo5a, Mysm1, Nadk, Nat8l, Nckap5, Ncor1, Nefh, Nmnat1, Nrip2, Opn1sw, Otud7b, Pbrm1, Pcdhb19, Pcdhga3, Pcdhga6, Pcmtd2, Pde6a, Pdhx, Peg3,
Per3, Pex5l, Pfkfb2, Pias4, Pigb, Pik3r2, Pitpnm3, Plekha1, Pmm1, Pms1, Pnisr, Polr1b, Polr3e, Pradc1, Prkag2, Prkd3, Prpf18, Prpf39, Prpf8, Ptch1, Ptpra, Pyroxd1, Rabgef1, Rabggtb, Ralgps1,
Rbm25, Rbm26, Rd3, Rdh12, Retreg1, Rhot2, Rims2, Rmnd5b, Rom1, Rpgrip1, Rsrc2, Sass6, Sec23ip, Selenoo, Sft2d1, Sgip1, Sh3gl3, Six6, Slc52a2, Slc9d1, Smc3, Smim1, Smpd1, Snx14, Son,
Sphk1, Sptan1, Sptbn1, Sptbn2, Srsf1, Srsf5, Stc1, Stk38, Strbp, Svop, Sybu, Syngr1, Syt9, Tagln3, Taok3, Tfrc, Tmem175, Tmem230, Tmem278, Tmf1, Tmprss11g, Tnrc6a, Tox4, Trpc1, Tshz3,
Ttc19, Ttn, Ube4a, Urod, Usp16, Usp17lc, Usp50, Vmn1r-ps63, Wbp11, Wdr48, Xpo4, Xpot, Zbtb17, Zbtb41, Zdhhc2, Zfand2b, Zfp24, Zfp318, Zfp354a, Zfp40, Zfp606, Zfp747l1, Zfp871, Zswim6, Zwint

Gene list: Anti-Dll4 Rpl22 Tm1 1Psam GSE142671 1
Study: GSE142671
